# Hydroxyurea

Organism: Homo sapiens
Source: Enrichr library LINCS L1000 Chem Pert Consensus Sigs
Set type: genes differentially expressed after treatment with a drug or compound
Resource: https://maayanlab.cloud/sigcom-lincs/#/Download

Up-regulated or higher (247):
C2CD2 CALML3 SNX7 HOPX ZIC1 PCOLCE2 POSTN CXCL10 DEFB1 PBK KRT16 NR2F1 PTX3 CXCL11 CCR1 SQLE PDE6D S100A7 ANK2 PEG3 NXT1 GRK5 MRPS28 NID1 LAPTM4B
HAL GPX3 GPRC5A VCAM1 UCHL1 SOX11 SSR1 FGFBP1 PEG10 AURKB UAP1 GOLT1B EFEMP1 PSMA4 SNRPB KCTD12 S100A3 CFH ITGAE UBE2E3 IFI44 SMARCA1 ACAT2 ACTL6A TNFRSF1A
PI3 RGS3 CLEC3B IGFBP5 S100A9 NOP56 S100P S100A2 VAMP5 CCNB1 GRPEL1 NEIL3 FCGR2A SLPI MAGEA12 CDSN TRPS1 PPP2R3C PFN2 PSMA6 SPARC FCGR2C GAS2 GGH SRSF7
TMEM176A LCP2 LHFPL6 BIRC5 ITIH2 GPC3 COL3A1 ROBO1 CYC1 AKR1B10 PDGFRA ID1 TMEM223 KLK6 VSIG4 PKIA KRT10 MFAP4 OAS1 AKR1C1 SGCB IFI44L TCEAL9 TM4SF1 PDCD10
TPST1 MYLK TLR5 CHEK2 MAD2L1 UBE2NL GBP1 DCN MED28 PRKD3 CLEC7A SAMSN1 BUB1 PPIF FRZB TSPAN8 SPINK5 CAPRIN1 HSD17B2 ABCA8 HAT1 PCNA RAD51 TPX2 TMX1
SPC25 YWHAB LAP3 GCH1 TMEM45A CCNA2 FCGR3B SERPINB5 GALNT6 PPP2R1B BCAT1 GNAS PLK1 POLE2 FERMT1 TUBB ASPN KRT6A CENPE RFC2 GIMAP5 RCBTB2 TRIM29 NRN1 UBE2C
ATP5F1C KRT2 TLR4 SPRR1A DSCC1 KIF11 FABP7 CCNF MED6 COL1A2 TNFAIP6 AFP OIP5 LUM GINS2 SPINK1 CHEK1 FABP1 TUBA4A ID3 PUF60 CLEC2B MAL SSBP2 RPA3
IDI1 C3AR1 SPRR1B LRRC17 KRT1 THBS2 GIMAP6 CIAO3 MPZL2 DLK1 CSTB ITM2A DPYD CX3CR1 GMFG MGP TSPAN7 CHI3L2 CXCL14 HES1 ZNF706 NSG1 CCL20 CNBP PSMD10
CA12 IVL MRPL13 COX7A1 DYNLL1 SGCE GLTP RAB5IF AURKA GIMAP4 STAP2 CDK1 EIF4A3 IFIT1 NREP KLF10 NGRN CDCA3 DEPP1 TREM1 AQP3 VBP1 TRAPPC4 LYPD3 ENAH
PLIN3 TYRP1 AKR1C2 CXCL9 DACH1 LSM1 TXNDC9 GEMIN2 ITGBL1 PLS3 SYNM MAGEA3 ATAD2 DOK5 UCHL3 PSRC1 GPX2 RPP30 LPAR6 SRSF3 PDGFD LIMCH1

Down-regulated or lower (247):
CSRP1, RGS13, PXDN, MTCL1, CUX2, NNMT, PTP4A1, TPD52L1, TRPM4, CLDN3, NFAT5, CDC20, DPP4, BLVRB, KLHL24, TRIB2, NOTCH1, FUCA1, MAMLD1, PDP1, MLPH, JMJD1C, PDGFC, MGLL, TRAPPC2,
SNCA, PLA2G7, RUNX3, ZNF652, INPP5F, RAPGEF2, ABAT, TAOK3, CCNG2, CCN1, ALCAM, KRT8, LRPPRC, IRS2, CTSB, CREB3L2, CAPG, UST, GSN, SNAP25, ADCY9, RNPEP, ATP8B4, ZBTB18, DDAH1,
DNAJC6, SFRP1, SLC1A1, PPP1R15A, CD44, SELENBP1, ENTPD4, IRF8, USP25, SIDT2, PRKACB, ALDH1A1, PHLPP1, CITED2, MT1E, EEF1A2, ZYX, PPM1H, GPNMB, MOAP1, HOOK2, WSB1, RAP1GAP2, PLK2, NOP53,
PLXNB2, PTGS2, GRAMD4, ADO, CORO1C, ARL4A, SLC34A2, TRIM2, RAB11FIP2, MAOA, METRN, LEF1, SYT1, MIPEP, CCR7, ENPP2, PTPRM, SLC30A1, MICAL1, ANXA3, RPS6KA2, DTX4, KRT19, LY75, FHL1,
SLC22A5, NBEA, ABCB1, TFF1, NFATC3, ASMTL, TSC22D1, BANK1, P4HTM, CXCL2, ZBTB20, SLC1A4, SHC1, TPSAB1, GMPR, DUSP10, CDC42EP3, PMP22, ARID5B, ACTG2, PLPP3, AMACR, ADRB2, DNAJA3, FOSL2,
ZMYM2, COL18A1, EZR, GALNT7, RAB17, SLC39A8, LAMP1, RAMP1, TSPAN13, PDZK1, NUPR1, TFAP2C, SGK1, MYOF, OSR2, TXNIP, NR4A2, CD55, MICAL2, PTPRE, KLK2, PAQR6, AHSP, EXPH5, SPOCK1,
PDZK1IP1, AGR2, MMP9, CYFIP2, STK26, DNAJB2, SAT1, PAGE4, RGCC, CHRDL1, MKRN1, SLC7A1, OSBPL10, EIF2S3, CRISP3, CCDC92, MAP7, SLC27A2, AQP1, TSPAN1, BSCL2, MYRF, SLC46A3, GAB2, TST,
SEL1L3, ARHGAP44, BASP1, COL4A5, COBL, NOTCH2, ALDH5A1, XK, MICAL3, APLP2, SLC4A4, AMDHD2, GDF15, S100A6, PROM1, EFNB2, ACO2, WDR13, CDS1, SAMD4A, TGM2, PPP3CA, NR1H2, TGFBR2, CD40,
SPINT2, CLDN7, MGRN1, GREM1, ZDHHC11, AMOTL2, TSC22D3, TCTA, APOD, MT1G, DUSP5, MMP7, PFKP, PDE8B, GALNT12, NPIPB3, ESR1, SPATA20, HTATIP2, PALLD, FLNA, GALC, MEIS1, SLC3A1, NOTCH2NLA,
ECI1, TMPRSS2, SLC25A6, CA11, STX3, LYN, MITF, TRAPPC6A, TPP1, EMX2, MAPKAPK2, KLHL2, EIF4B, TGIF1, PLD3, PDLIM4, POLR2I, ALDH1A3, AHCYL1, TSC2, MGST3, WFDC2
